K562 CEP-33779 1ΜM 24H
Homo sapiens, Enrichr library Sciplex Drug Perturbation Signatures 2025

Set type: genes differentially expressed after treatment with a drug or compound
Resource: https://jaspar.elixir.no/

Up-regulated or higher (498):
AAAS, ABCC1, ABCC4, ABHD3, ACO1, ACSL3, ACSM3, ACTG1, ACTN1, ACYP2, ADAM17, ADAMTS14, ADGRV1, ADI1, AFF1, AFG1L, AHI1, AIG1, AKAP12, AKAP8, AKAP9, AKR1B10, AKR1C2, AKR1C3, AKT3,
ALDH1A1, ALDH3A1, AMBRA1, ANKRD11, ANKRD13C, ANKRD17, ANXA1, ANXA2, APTX, ARHGAP18, ARHGAP21, ARHGAP24, ARHGAP4, ASAP1, ASXL1, ASXL2, ATG7, ATL2, ATP6V0A1, ATPAF1, AVL9, BACH2, BCAT1, BCL2L13, BCLAF1,
BDP1, BICRAL, BPTF, BRI3BP, BSDC1, BTBD9, BTF3L4, CA12, CALR, CALU, CAMTA1, CAPN2, CAPZB, CARM1, CBX5, CCNI, CD2AP, CD47, CD53, CD63, CD81, CDC42BPA, CDKAL1, CDR2, CENPF,
CENPP, CEP104, CEP152, CEP350, CEP85, CHCHD3, CHD4, CHORDC1, CHSY1, CLASRP, CLNS1A, CMC4, CMIP, CNOT4, CNTNAP2, COG4, COMT, COPE, CORO2A, CPPED1, CPQ, CREB1, CREM, CTDSP1, CTNNBIP1,
CTSB, CUL5, CYRIB, DARS1, DCAF6, DDX50, DENND4C, DHCR7, DHDDS, DHRS7B, DHX34, DIPK1A, DLAT, DLK1, DNAH8, DNAJB14, DOCK8, DYNC1LI1, DYNC2I1, EHBP1, EIF3A, EIF3I, EIF3K, EIF4G1, ELF2,
ELL2, ELP4, ENSA, EPB41, EPC2, EPM2AIP1, EPS15, ERC1, ERCC1, ERGIC3, EXOC4, EZR, FAM13A, FAM178B, FANCI, FARS2, FASN, FAU, FBXL13, FBXO11, FDPS, FER, FGGY, FLNA, FLOT1,
FLVCR1, FNBP1, FNBP4, FNDC3B, FOXK1, FTH1, FTL, FYB1, GABPB2, GALNT10, GALNT11, GANAB, GAPDH, GCLM, GDA, GFPT1, GGA1, GGNBP2, GMEB1, GOLM2, GPR107, GPX2, GRB10, GSTP1, H2AC6,
HAUS8, HBA2, HBG2, HECTD1, HERC2, HILPDA, HM13, HMGCR, HMGCS1, HNRNPA1, HNRNPM, HNRNPU, HSD17B4, IARS1, IDH1, IFT172, IGF2BP3, IL12RB2, INTS9, INVS, IRF2BP2, ITCH, ITGA5, ITGB1, ITPR2,
JARID2, KAT6A, KATNIP, KAZN, KCNQ5, KDM3B, KDM5B, KIAA1958, KIF13A, KIF21B, KLF13, KLHL22, KNTC1, KRT18, KRT7, KRT8, KRT81, KYNU, LCLAT1, LDAH, LDHA, LDLR, LIMK2, LIMS1, LMAN1,
LMNA, LNPK, LOXL2, LPIN1, LRIF1, LRP12, LRPPRC, LSR, LTBP1, LUC7L, MAML2, MAN1A1, MAP4K3, MAP7, MARCHF3, MARCHF7, MARF1, MARK3, MARK4, MAVS, MBNL1, MBNL2, MBTPS1, MBTPS2, MED15,
MEIOB, MGAT5, MICAL2, MIS18BP1, MLXIP, MNAT1, MORC2, MPHOSPH9, MRNIP, MRPL3, MRPS31, MSMO1, MTA3, MTHFR, MTUS1, MUSK, MVD, MYADM, MYBL2, MYO18B, MYO1E, MZF1, NACA, NAP1L1, NBAS,
NCAM2, NCAPG, NCAPG2, NCKAP1, NFATC2IP, NFE2L1, NGLY1, NMRAL1, NOL10, NOP14, NRG1, NSMCE1, NT5C2, NUCB1, NUDT3, NUP98, OGA, OSBPL6, OSTM1, P2RX1, P4HA1, PARP14, PARP4, PCDH9, PCSK6,
PDE4D, PDIA3, PDIA4, PDPK1, PEAK1, PEX14, PFN1, PHGDH, PHTF2, PHYKPL, PI4KA, PIK3C3, PJA2, PKIB, PKP4, PLAGL1, PLEC, PMEPA1, PNISR, POLA2, PPIL2, PPME1, PPP1R12A, PPP2R5C, PRKCA,
PROC, PSMD5, PTCD3, PTK2B, PTPN12, PTPN9, PTPRS, PUM1, QPRT, QRSL1, QTMAN, RAB3GAP1, RABGAP1L, RBFOX2, RBL1, RBM20, RCOR1, RCSD1, RFWD3, RHAG, RHOG, RICTOR, RNASEH1, RNF111, RNF138,
RNF213, RNF24, ROCK1, RPL13A, RPL15, RPL18, RPL28, RPL32, RPL39, RPLP1, RPS11, RPS21, RPS23, RPS29, RPS6KC1, RPTOR, RTTN, RUFY2, RUNX1, S100A4, SAMM50, SCAF8, SCMH1, SCN9A, SDCCAG8,
SEMA4B, SEPTIN6, SERPINE1, SFTPA2, SIN3A, SKIC3, SLC25A1, SLC25A37, SLC27A5, SLC35B4, SLC35D4, SLC6A8, SLC7A11, SLC7A5, SMARCC2, SMG5, SMIM7, SNAP29, SNRPA, SNRPB, SNRPD2, SNX13, SNX25, SNX29, SNX6,
SNX8, SOD2, SORBS1, SP3, SPPL2A, SPTBN1, ST3GAL2, STAT2, STAT3, STAT5B, STAU1, STX8, STXBP5, SUMF1, SUMO2, SUSD1, SYMPK, TAF15, TAFA2, TANGO2, TASP1, TATDN3, TBC1D5, TBCE, TCF12,
TET1, TFRC, TGFB1, TGFBR3, THOC2, THRB, TM2D1, TMED9, TMEM116, TMEM135, TMEM165, TMEM217, TMEM273, TMOD1, TMSB10, TNFAIP8, TNIK, TOP2B, TPGS2, TPT1, TRA2B, TRAPPC9, TRIM56, TRIP12, TTC17,
TTC21B, TTL, TTLL3, TUBA1C, TUG1, TUT4, TXNL1, TXNRD1, TXNRD2, UAP1, UBE2D3, UBE2E2, UBE2H, UBE2M, UBL4A, UBTF, UHMK1, USP34, VARS1, VPS13D, VPS26C, VPS72, VRK1, WARS1, WASHC5,
WDHD1, WDSUB1, WNK1, XKR3, XPC, XPO1, XPO6, XPO7, YPEL1, ZBTB35, ZBTB43, ZC3H13, ZCCHC14, ZDHHC14, ZFPM1, ZMYND8, ZNF124, ZNF41, ZNF586, ZNF609, ZNF638, ZNF652, ZRANB2

Down-regulated or lower (498):
PRPSAP2, RORA, SMARCA2, COA1, APLP2, SELENOS, FN1, RHOT1, CRKL, ZNF326, SERF2, SMYD3, PRPF38B, TNRC6B, CCDC47, VIRMA, CANX, PPP6C, RABGAP1, PIP4K2A, ARID4B, ILF3, ASPM, ZYG11B, AXIN1,
ZNF146, MINDY3, NAA35, ZBTB7A, SLC20A2, TMEM181, SH2B3, LCOR, MTCH2, PARD6B, ELOVL5, KDM5A, NDUFS1, HIPK2, UGGT2, SIKE1, UBA2, RAB2A, FHIT, CERS6, BRAF, MED13L, PSME4, SEC63, TMEM245,
AGO3, TAF1D, AKAP11, DDX18, WDR7, HERC1, TAB2, PHF20, RHOBTB3, DST, NUSAP1, CPED1, USP47, CD46, DEPDC1B, RCC2, SYNRG, RAD23B, EVL, MPZL1, HNRNPA3, IMMP2L, RPN1, DOCK11, CHD1,
NUMB, SLC25A16, EXOSC10, KIF21A, TNKS, MECP2, RCC1, ARL15, URB2, CLOCK, ATP6V0A2, SUPT20H, DCP2, ESYT1, PSEN1, STON2, ZNF207, PSMA1, RB1, PA2G4, LMBR1, ERP44, USP33, BLTP2, ARRB1,
SOX6, KAT2B, WDR33, GGA2, ZC3HAV1, RNF130, TBL1XR1, SCFD2, RREB1, DIP2B, RBM15, GNGT1, GCC2, RAD9A, MACO1, HNRNPR, PRKDC, MAGT1, LNX1, MYO1D, ZFYVE16, TMEM117, SMAD3, ZNF292, TM9SF4,
CNOT1, CBFB, CUL2, UBR2, GLG1, NSD3, VPS26A, ESF1, R3HDM1, SLC2A3, REPS1, ST3GAL3, STAT6, AGO1, CCAR1, GPSM2, TRAFD1, USP32, TIAM2, BAZ2A, PHACTR4, GTF2IRD1, CARD11, MYO3B, MDM2,
GIGYF2, SMURF2, POM121C, CCDC125, COG5, STIL, GTF2F2, SEL1L, SEC24A, SINHCAF, NSRP1, DDX52, MBD4, SETD5, CLTC, DTNBP1, TASOR2, CKAP5, TTC33, CCDC138, RDH11, CAPRIN1, KDM2A, NFKB1, PRPF8,
CNKSR3, CASP8AP2, TANC2, ANKRD23, MKI67, DNM2, ADNP, PTBP3, GTF2H1, CHD9, WT1, FAM120A, PBRM1, FNIP2, CSNK1G3, MAD1L1, PSMD2, SMAP2, SS18, CHD8, KIAA0319L, TNPO2, CAMK2G, SYTL2, CCT5,
TMEM63A, SERPINA2, LYAR, SIPA1L1, MED27, CTDSPL2, SETX, MAML3, RAP1GDS1, PAXBP1, EIF3M, UBE2R2, ESYT2, CDYL, CCDC12, IPO9, MEIS2, UQCRH, MORF4L1, CAMKMT, HBG1, SSH2, HSP90AA1, XRCC5, UBR5,
RTN4, LATS1, SAMSN1, TBC1D22A, DNAJC2, ZNF121, EIF5B, EXOC6, SLC9A1, CDCA2, POLE2, PPP2R5E, VWA8, KANSL1, PRKCB, CCNF, COMMD10, H2BC8, CPEB4, NUDC, IST1, TMCC1, BLM, RTN3, TUBGCP3,
TMEM131, LRRFIP2, UBE2L3, KDM4C, APPBP2, PIK3CB, ENO1, FUCA2, SATB2, BAZ1B, DNAJC5, QKI, MTREX, KHDC4, BMP2K, HBS1L, EIF1AX, MYO19, TNKS2, PTPN1, TRAPPC10, EP400, ARID1B, XIAP, TUSC3,
SZRD1, FRYL, FKBP8, SFMBT2, RAB21, TRIM27, CCM2, LBR, ANK1, SERGEF, SULF2, LONP1, RELN, CENPO, CERT1, VPS35, NSUN2, DDX10, FGF13, SYNJ1, GINM1, PIGN, GRID1, ILRUN, CHKA,
PRP4K, DNAJC9, DNA2, PRRC2C, KIDINS220, TOP3A, ETNK1, PPP6R3, ATG10, TTBK2, DCHS2, GSK3B, ATAD2B, MYCBP2, ACTR3, TAC4, MAP4K4, TMEM50B, KHDRBS1, SCYL2, ANK3, ABL1, SLTM, PGPEP1, ATP6V0E1,
GATD1, MCAM, SPRED2, GOLGA4, LTN1, FLNC, PARK7, PRR16, ZNF496, CDK8, TRAPPC8, CELF1, COG8, YES1, RBBP4, TNPO3, SND1, IGF2BP2, CDC14A, KLHL20, ZNF280B, TEAD1, ADGRE2, LLGL2, CHIC2,
UBA6, DNMT3B, SPATS2, SECISBP2L, AP1G1, RAB6A, ARID4A, DRC8, GABRG3, HYOU1, PAIP2, TBC1D15, RBM39, CSDE1, GPBP1, TIMP1, PRPF6, ARL6IP6, FUS, NALF1, CSPP1, POLR1A, AP3D1, ABCF1, WDFY2,
TBL1X, DFFA, SMIM44, MAPK1, HNRNPA2B1, NOC2L, REV3L, NF2, CPSF2, SCARB1, GAB2, DDI2, NDFIP1, BAZ1A, KLHDC10, GTF2I, AKAP8L, CUL3, COMMD1, HDAC4, PSTPIP2, FOXJ3, PRAME, SSBP3, TSPAN14,
BCL7C, CEP192, CMTM4, ECPAS, AFG3L2, PKN2, SLC39A11, LYPLA1, PPP6R2, XRCC4, UBR1, ACAP2, RNF10, LARP1, ATXN7L1, TASOR, FAF1, TAGLN2, GALNT1, RBM22, RFX2, SLC25A12, GPC5, SEC31A, VPS39,
FAM13B, AK1, NKTR, RUSF1, VPS45, ABCC5, SGMS1, DLG5, KIF14, RNASE3, HSP90AB1, FBXO28, AGAP1, C2CD3, ZNF445, NARS2, ANKRD27, VTI1A, SCARB2, SIK3, STAT5A, NMU, AP2M1, MYB, MOB1B,
KMT2C, PACS1, LYN, UVRAG, RFC2, SLC27A4, EPRS1, CNOT10, MARCHF6, GNPDA1, HELZ, MEF2C, NFE2L2, PRDX1, AGFG1, CHLSN, SFPQ, SERBP1, FBXW7, FOXK2, FAR1, BCR, PDS5A, PTK2, MACF1,
TRNAU1AP, KDM1A, PIF1, FLNB, CAPNS1, MADD, KATNA1, DENND1A, KMT2E, RPL37A, MATR3, NRDC, SPAG9, LARGE1, MON2, FUBP1, NAA25, NPL, RAD51B, NCOA3, UBE3D, ATXN2, TRA2A
